# LJP005 BT20 3H-pelitinib-1.11

Organism: Homo sapiens
Source: Enrichr library LINCS L1000 Chem Pert
Set type: genes differentially expressed after treatment with a drug or compound
Resource: https://clue.io/

Up-regulated or higher (9):
AKAP8 C6orf62 COL10A1 EFEMP1 PEBP1 RARRES1 REG1A SCD SIK1

Down-regulated or lower (19):
- CDKN1A (cyclin dependent kinase inhibitor 1A)
- DCLK1 (doublecortin like kinase 1)
- GDF15 (growth differentiation factor 15)
- GEM (GTP binding protein overexpressed in skeletal muscle)
- HES1 (hes family bHLH transcription factor 1)
- HOXA10 (homeobox A10)
- IER3 (immediate early response 3)
- LUM (lumican)
- MET (MET proto-oncogene, receptor tyrosine kinase)
- NPY1R (neuropeptide Y receptor Y1)
- PHLDA2 (pleckstrin homology like domain family A member 2)
- RFTN1 (raftlin, lipid raft linker 1)
- RGCC (regulator of cell cycle)
- SLC16A6 (solute carrier family 16 member 6)
- TES (testin LIM domain protein)
- TFPI (tissue factor pathway inhibitor)
- TFPI2 (tissue factor pathway inhibitor 2)
- TIMP1 (TIMP metallopeptidase inhibitor 1)
- ZFP36 (ZFP36 zinc finger CCCH-type)
